alitretinoin rattus norvegicus gpl85 lung gds2385 chdir
Rattus norvegicus, Enrichr library Drug Perturbations from GEO 2014

Study: GDS2385
Set type: genes differentially expressed after treatment with a drug or compound
Resource: http://www.ncbi.nlm.nih.gov/geo/

Up-regulated or higher (94):
AA892832, Ahnak, Alb, Alpl, Anxa5, Atp1b1, Atp1b3, Atp5f1e, Atp5po, C4b, Canx, Capns1, Cdo1, Cnbp, Cox7a2, Cryab, Cst3, Cxcl14, Cyb5a, Cyp2b2, Cyp2e1, Ddx3x, Dnaja1, Eif4g2, Fabp5,
Fau, Gnb1, Gpc3, Gpx1, Gsta3, Gsta4, Hsp90aa1, Hsp90ab1, Hspa1b, Hspa8, Hspb1, Icam1, Kdr, Krt19, Cyp2c7l1, LOC100363434, Rps24l7, LOC100363671, Cox6b1, Lta4h, Ly6al, Ly6i, M18529, M18530, M18531,
M28671, Mgst1, Mrfap1, mt-Co1, mt-Nd1, Myadm, Myl12a, Myl6b, Ndufb8, Pdpn, Prdx6, Psmb4, Ptp4a1, Rab10, RC_AA875633_AT, Rgcc, Rpl22, Rpl23, Rpl26, Rpl35, Rpl36, Rpl37, Rpl8, Rps13, Rps16,
Rps23, Rps3, Rps7, Rps8, S100g, S68944, S79304_S_AT, Scd, Scnn1a, Sdcbp, Serinc3, Sparc, Spint2, Sult1a1, Tf, Ubc, Uqcr11, Vim, Ybx1

Down-regulated or lower (58):
- AA800849
- AA893493
- Abcd3 (ATP binding cassette subfamily D member 3)
- Acta2 (actin alpha 2, smooth muscle)
- Actb (actin, beta)
- Actg1 (actin, gamma 1)
- AI007824
- AI177256
- AI639076
- Aldoa (aldolase, fructose-bisphosphate A)
- Apoe (apolipoprotein E)
- B2m (beta-2 microglobulin)
- Cd74 (CD74 molecule)
- Eef2 (eukaryotic translation elongation factor 2)
- Gapdh (glyceraldehyde-3-phosphate dehydrogenase)
- Gnas (GNAS complex locus)
- Hba-a2 (hemoglobin alpha, adult chain 2)
- Hbb-b1 (hemoglobin, beta adult major chain)
- Lcn2 (lipocalin 2)
- Lgals1 (galectin 1)
- Rps2-ps44 (ribosomal protein S2, pseudogene 44)
- Hbbl1 (hemoglobin subunit beta like 1)
- Rps18l5 (ribosomal protein S18-like 5)
- RT1-T24-4 (RT1 class I, locus T24, gene 4)
- LOC681517
- LOC688090 (similar to RT1 class II histocompatibility antigen, B-1 beta chain precursor (RT1.B-beta(1)))
- M13100
- mt-Atp6 (ATP synthase 6, mitochondrial)
- mt-Co3 (cytochrome c oxidase III, mitochondrial)
- mt-Nd5 (NADH dehydrogenase 5, mitochondrial)
- Oaz1 (ornithine decarboxylase antizyme 1)
- Ppia (peptidylprolyl isomerase A)
- Psap (prosaposin)
- Rpl12 (ribosomal protein L12)
- Rpl17-ps1 (ribosomal protein L17, pseudogene 1)
- Rpl18a (ribosomal protein L18A)
- Rpl19 (ribosomal protein L19)
- Rpl21 (ribosomal protein L21)
- Rpl7a (ribosomal protein L7A)
- Rpl9 (ribosomal protein L9)
- Rplp0 (ribosomal protein lateral stalk subunit P0)
- Rps11 (ribosomal protein S11)
- Rps21 (ribosomal protein S21)
- Rps9 (ribosomal protein S9)
- Rpsa (ribosomal protein SA)
- RT1-CE16 (RT1 class I, locus CE16)
- RT1-Da (RT1 class II, locus Da)
- RT1-Db1 (RT1 class II, locus Db1)
- Rt1-ec2 (RT1 class Ib, locus EC2)
- RT1-A (RT1 class I, locus A)
- Sftpa1 (surfactant protein A1)
- Sftpc (surfactant protein C)
- Tagln (transgelin)
- Tmbim6 (transmembrane BAX inhibitor motif containing 6)
- Tmsb10 (thymosin, beta 10)
- Tuba1b (tubulin, alpha 1B)
- Tubb5 (tubulin, beta 5 class I)
- Ubb (ubiquitin B)
